Organism: Homo sapiens
Source: Enrichr library LINCS L1000 Chem Pert
Set type: genes differentially expressed after treatment with a drug or compound
Resource: https://clue.io/

Up-regulated or higher (71):
- AGK (acylglycerol kinase)
- NOS3 (nitric oxide synthase 3)
- KIF2C (kinesin family member 2C)
- BABAM2 (BRISC and BRCA1 A complex member 2)
- AKR1C1 (aldo-keto reductase family 1 member C1)
- RBM6 (RNA binding motif protein 6)
- AKR7A3 (aldo-keto reductase family 7 member A3)
- STK10 (serine/threonine kinase 10)
- TRIM13 (tripartite motif containing 13)
- HDAC6 (histone deacetylase 6)
- RMC1 (regulator of MON1-CCZ1)
- EHD3 (EH domain containing 3)
- CDC42BPA (CDC42 binding protein kinase alpha)
- CD47 (CD47 molecule)
- LHX1 (LIM homeobox 1)
- EPHA3 (EPH receptor A3)
- CPNE6 (copine 6)
- COLGALT2 (collagen beta(1-O)galactosyltransferase 2)
- SYK (spleen associated tyrosine kinase)
- ASAP3 (ArfGAP with SH3 domain, ankyrin repeat and PH domain 3)
- P4HA2 (prolyl 4-hydroxylase subunit alpha 2)
- GTF2H3 (general transcription factor IIH subunit 3)
- FERMT2 (FERM domain containing kindlin 2)
- HFE (homeostatic iron regulator)
- BIRC2 (baculoviral IAP repeat containing 2)
- ALDOC (aldolase, fructose-bisphosphate C)
- CAPN10 (calpain 10)
- DYRK1B (dual specificity tyrosine phosphorylation regulated kinase 1B)
- COL1A1 (collagen type I alpha 1 chain)
- ACTB (actin beta)
- MVB12B (multivesicular body subunit 12B)
- OPCML (opioid binding protein/cell adhesion molecule like)
- DDX27 (DEAD-box helicase 27)
- DHRS12 (dehydrogenase/reductase 12)
- BMP7 (bone morphogenetic protein 7)
- ANKRD10 (ankyrin repeat domain 10)
- CDC20 (cell division cycle 20)
- CD3G (CD3 gamma subunit of T-cell receptor complex)
- TLCD3A (TLC domain containing 3A)
- CREM (cAMP responsive element modulator)
- DCUN1D4 (defective in cullin neddylation 1 domain containing 4)
- GID4 (GID complex subunit 4 homolog)
- MPC2 (mitochondrial pyruvate carrier 2)
- PDLIM2 (PDZ and LIM domain 2)
- SEC63 (SEC63 protein translocation regulator)
- CASP6 (caspase 6)
- CDC45 (cell division cycle 45)
- KIF22 (kinesin family member 22)
- CYP4A11 (cytochrome P450 family 4 subfamily A member 11)
- PROS1 (protein S)
- EI24 (EI24 autophagy associated transmembrane protein)
- GLO1 (glyoxalase I)
- PTK2B (protein tyrosine kinase 2 beta)
- MISP (mitotic spindle positioning)
- VPS26C (VPS26 endosomal protein sorting factor C)
- ARHGAP12 (Rho GTPase activating protein 12)
- CD4 (CD4 molecule)
- NTRK2 (neurotrophic receptor tyrosine kinase 2)
- CENPM (centromere protein M)
- APAF1 (apoptotic peptidase activating factor 1)
- CA4 (carbonic anhydrase 4)
- CRTAP (cartilage associated protein)
- EPS15L1 (epidermal growth factor receptor pathway substrate 15 like 1)
- ARID5B (AT-rich interaction domain 5B)
- AGL (amylo-alpha-1,6-glucosidase and 4-alpha-glucanotransferase)
- PPP1R17 (protein phosphatase 1 regulatory subunit 17)
- EHMT1 (euchromatic histone lysine methyltransferase 1)
- CAPZB (capping actin protein of muscle Z-line subunit beta)
- ARHGAP4 (Rho GTPase activating protein 4)
- CD3E (CD3 epsilon subunit of T-cell receptor complex)
- CTBP2 (C-terminal binding protein 2)

Down-regulated or lower (78):
ABCE1 AFF1 AGER AJAP1 ARL1 ASB4 ATP8B2 AURKA BCL6 BTD CBR3 CCDC92 CCND3 CDC14B CEP135 CFLAR CILP CMPK1 COX7C CPA2 CPNE3 CSGALNACT2 CYP2R1 DEFB1 DPF2
DPP6 EED ENDOU ENPP1 GABRE GABRQ GALR1 GAPDH GMFB GRK4 HHLA1 HLF HLTF HS3ST1 HSP90AB1 HSPH1 IFT81 IGFBP1 IGFBP2 IGHM JMJD7 KLHL9 KRT31 LPGAT1 MYO1F
NOLC1 NRIP2 NRIP3 OXA1L PAH PATZ1 PDIA6 PLPP3 PPID PRC1 PRDM1 PREPL RAI14 RETREG2 SATB1 SESN1 SHB SNX11 ST3GAL5 ST8SIA2 SYNRG TGM1 TGM2 TRAM2 WASHC4
ZNF148 ZNF821 ZNF83

Gene list: CPC005 A549 6H-wortmannin-10.0
